# CPC009 VCAP 6H-BRD-K82732294-10.0

Organism: Homo sapiens
Source: Enrichr library LINCS L1000 Chem Pert
Set type: genes differentially expressed after treatment with a drug or compound
Resource: https://clue.io/

Up-regulated or higher (81):
POLG2, CDK10, CDHR1, AJAP1, GAPDH, HOMER2, AGRN, RITA1, LOXL1, HSPH1, ADGRB1, CCL25, ZNF586, CTF1, FZD1, MELK, EP300, RPL31, CEACAM7, ERLIN1, PHGDH, GARRE1, KLHL21, CENPC, ERGIC3,
AMZ2, UBE3B, ANKRD12, BSPRY, SMARCA4, TFDP1, ALDOB, TMEM258, CDK13, CLN3, GLRA3, AMT, COL11A2, CHAF1B, TMEM97, ATG4B, HNF4G, C11orf71, PTK2B, EML3, CNGB3, DGCR11, ITGB5, SYNGR3, CCR3,
ECEL1, ABHD2, HADHA, ADH5, DVL1, B3GALT1, CEP97, ITGB6, GULP1, ZNF468, NREP, ERG, HSP90B1, CCDC59, STIMATE, CCNF, TMEM267, APOE, CYLD, INVS, CNTN1, CD81, AKAP9, FOXC2, SLC35F6,
CRISP3, STX1A, DICER1, DTL, AKAP8L, CALM1

Down-regulated or lower (38):
COPS8 CD27 PRPF18 BMP7 COPZ1 CRLF1 MTCL1 LOX COPB2 CLEC1B MAB21L1 KIAA0509 ALDOA NPAS2 CMPK1 ATP8B2 BDH2 LOC220594 RAI14 HUS1 MAPKAPK2 ITCH SATB1 ALDH9A1 DLEC1
COX7C KIF22 CPNE3 ANO10 PTPN13 CD63 KRT31 CPA2 SMNDC1 AUP1 GALR1 YRDC L1CAM
